Organism: Mus musculus (genes given as human orthologs)
Source: Harmonizome dataset RummaGEO Drug Perturbation Signatures
Set type: drug perturbation
Association: gene-drug perturbation associations by differential expression of gene following drug perturbation
Measurement: gene expression by RNA-seq

Increased expression (1230):
NOLC1, AEN, SPCS2, WSB1, GUCY2C, FNDC4, ELMOD3, TFRC, STRN4, NCSTN, TMEM184C, LRRC32, NPFFR1, MAD1L1, AOAH, PAWR, CYB561, DDIT3, YPEL4, GALNS, MRAP, FCAMR, EXOSC1, RPSA, RPL13,
DRAM1, RASIP1, NCEH1, EIF4ENIF1, ITGAM, AKIRIN1, MLLT1, FASTK, SLC16A1, ALPK1, TIFA, NFIL3, TM4SF19, SERP1, TMEM214, SLC39A10, WNK3, CLIC1, RADX, SLC35G2, C1orf226, NGDN, IL2RG, ELP5, LTV1,
SULT2B1, CERKL, TNFRSF1A, CIDEC, ABCF2, DNAH2, FBXO44, PTK7, FGA, SDCCAG8, GPR31, TSR3, HOMEZ, ELOB, STX18, PRIM1, TANC2, LYVE1, ANAPC10, CCDC137, MANSC1, SAMD10, INPP5D, RWDD4, SRF,
CLEC4E, CRTAP, ASNS, LHFPL5, CHD9, COL4A1, ANO10, SOWAHB, METTL1, SYNPO2L, TMEM165, PELO, ERP27, TMPRSS15, KRI1, CD93, DNM2, NOSTRIN, PI4KA, AGAP1, QSOX1, PLEKHA4, CHAMP1, KDF1, CTSG,
PRMT1, PPRC1, DCN, PNO1, NAA40, GSKIP, MAPK7, GLRX, CFAP69, SLC35C1, LMO4, NOL11, RRAS, TTPAL, RBPMS, BBX, GTF2E1, VCAN, SBF1, SRA1, IL23A, SYVN1, VXN, SEMA6B, DNAJB5,
BBIP1, BMI1, PKM, LTAP1, STX6, LDHA, EDNRA, GARIN1A, RIPK3, SGSM3, ENPP4, TMED4, CALB2, CCDC125, KRTCAP2, F13A1, MS4A4A, PLAT, FBXW5, CCDC40, HDC, TAF2, TMEM161A, SACK1A, UGGT1,
RNF149, ABCD4, PRAM1, ZNF142, C19orf47, TXLNA, SELL, YTHDC2, PYCR2, ADAMTS9, CCNE1, CFAP300, RCAN2, VPS26C, FOSL2, RIMS2, C16orf54, SEPTIN11, EMP1, GTF2F1, SLC35E4, SLC25A33, IRAK3, MYO1G, ADPRH,
CASKIN2, MRPL54, LRG1, SERINC3, ZSWIM8, TAF9B, ENTR1, FARSA, SLC41A2, SCCPDH, ARID3A, SNX10, PKMYT1, NOL12, RPL29, PIK3C2A, LGMN, DDX28, AK6, BOP1, ANKRD27, TMEM87B, SNAI1, EIF2B3, ZNF513,
S100A8, RPL27A, CCDC59, RBM42, CCL5, KTI12, PLEKHG2, CREB3L2, SMPD1, RAD17, LANCL3, KCTD13, NNMT, MMP8, TAB2, TWF2, GSTCD, PSMC5, MANF, FGL1, MVP, MDM2, LPAR1, RAB31, CD14,
POU2F2, ZDHHC12, MAT1A, ZMAT3, RINT1, SLC11A1, SYBU, SLC66A3, ARFIP2, MAP3K1, MYD88, GFUS, NUDCD1, SPNS1, FN1, GBA1, SUFU, NIPA2, EZR, ATP6AP2, TXNDC11, RPLP0, MRPL55, PID1, TFDP1,
SLC40A1, SDR39U1, CST7, TPRN, CKAP4, MCAM, LRRC25, CAPN8, C5AR1, HELB, DPPA2, RHBDD2, STAT3, LRIG2, BBS9, CRELD2, TMX4, POLR1F, ACP3, NUP98, MTNR1B, CLCF1, LCAT, TLNRD1, PPP1R12B,
MARK2, MPG, FLYWCH2, FCF1, UBE2G2, F2RL3, IL13RA1, ALG8, MRPS18B, SEMA3F, C18orf54, REL, EBI3, PTPN2, JAK3, HEXIM1, SCYL2, IGSF6, RAP1GAP2, MBTPS2, CRTAM, NAIF1, NOL9, ARFGAP3, SSU72,
TRAM2, NODAL, KLHL2, LCP2, PRPF38A, ZNF7, ARL15, ITGA4, FBXO31, ZBTB25, ADAMTS4, SLX4, SFTPD, PHF5A, STAP2, SLC2A1, UNG, HNRNPLL, COX18, GPATCH4, FLNA, GOSR2, FAM222A, TAF1C, ZNF322,
ZNF598, MTDH, PDLIM7, ARHGDIA, LDHD, SLC52A2, FAM187B, SETD7, S100A9, ANKS1B, DDI2, TACSTD2, RFXANK, SEPTIN5, TRDMT1, ELMO2, DCP1B, CDK2AP2, IFRD1, VPS37C, TMEM263, FAT1, CNOT9, ADRB2, TMEM39A,
NOP56, CASZ1, GFPT2, JAML, TMED7, PTPN1, TSR1, B3GALT1, RET, GATA2, EPM2AIP1, TBATA, SF3A3, BET1L, ZDHHC3, SLC1A5, P3H1, ATP2A2, DNAJC10, RPL10A, TAGLN2, PSD4, LMNA, TRABD, VILL,
FKBP10, WDR75, ZNF639, EYA4, MIGA1, SSTR3, DUSP2, POMT2, PRKAR2B, SCAMP5, PLIN4, KHDRBS1, SOCS3, BRPF3, CALU, LRRC41, TBL3, TNRC18, HACD3, PPM1D, ZDHHC22, DOP1A, EVA1C, NCF1, BAZ1A,
GPR107, NOL4L, CAMTA2, GPX3, ADGRG3, ZNF821, FSTL3, S100A11, RPL17, TEAD1, GNAT1, RPUSD3, DNAJC12, IL18BP, SLC41A3, BORCS7, N4BP1, ACOX2, RIN1, SLC39A14, PLP2, CAMKK1, CFB, VTN, CCR1,
GRIA3, CDK20, CISD2, GTF2A2, DTX2, RPS6, C11orf91, LIMK1, KCTD17, PPP1R3F, RAB34, OR10J5, SELP, CDKN1A, VAMP2, MIOX, SCN5A, FSTL1, IL1RN, FLVCR1, FERMT3, DMXL2, RHOC, A4GALT, FRZB,
OSGIN2, ITGA5, NRBP2, GRN, SERPING1, POGLUT2, USP35, TREM1, CTBS, COL4A2, FEM1B, ALDH3B1, ATXN7L3, SLC38A1, PRCP, VPS54, RPL14, EFNA3, ABCA13, CHRDL2, EEF2KMT, TRPV2, L3MBTL3, GLIPR2, PTRH1,
NEU3, KCNT2, DBN1, SARM1, BICD1, NEDD9, CTDNEP1, APAF1, TNFSF12, XYLT1, UTP4, PRPF31, FPR2, FBN1, DDX39B, DDX56, TPM4, LBHD1, C9orf72, SACK1G, STEAP1, VASP, BMPER, CAMSAP3, ZNF593,
MMP24, LCN2, UBLCP1, PSMD13, ATP6V1D, GRK3, MED23, BTG3, IL1R1, PALM2AKAP2, PDZRN3, RPL6, NOC4L, MSN, ASPRV1, C14orf119, SLC36A4, CRLF2, SLC12A4, CPNE8, KRAS, CXCL9, PRKAA1, PDSS1, NUCB2,
IER5, PRRG4, FOXA3, PRG4, CCP110, EP300, LRP8, H2AX, PARVG, REEP5, LRRC63, ZDHHC13, LPXN, CRLF1, B9D2, AREL1, IL4R, ARL11, ITGA2, SYT12, GPRC5B, PGS1, THAP7, IKBKE, CXorf65,
NOTCH4, CRTAC1, SLC11A2, PCGF6, DNAJC21, SRP19, IGF2BP1, PFN2, GOSR1, NUDT18, CEP97, SDC1, THPO, ABCA7, SPATS1, CD53, BIRC2, MRGBP, SBNO2, PLAUR, RPS27A, CCNG1, ISG20, TBL2, ECSCR,
PAK1IP1, RNPS1, TMEM212, SDSL, SRPRB, RAD9A, MYADM, TSPAN9, MAD2L2, CA13, SLC39A13, SDCBP2, SF3B3, RBM18, RHBDF1, KIF3B, RYBP, DPP9, ORAI1, FBXO28, STEAP2, DNAH3, SH3BGRL3, IRAK1BP1, PRSS16,
EPS15, PHF20L1, TUBB3, TMEM268, PARP8, PFN1, ETFBKMT, TSSC4, ZFC3H1, TNFAIP3, ATP6V0E1, GFPT1, ZSWIM4, RPS15A, MELTF, CADM4, TMEM167A, CPB2, IRF7, TMEM128, RPP38, C21orf91, FCER1G, COPG1, PITPNM1,
SLC35F6, SENP5, PRPF4, KTN1, LBP, APCS, RDH13, LRFN3, AGER, SPACA6, EEF1AKMT3, PLA2G7, TREML2, SLC30A5, CPT1B, ATP6V0C, CCDC88A, FPR1, RELT, SPRYD4, DAP, ACSL4, ST3GAL5, MPHOSPH6, DOT1L,
EIF4E, TSEN54, ZNRD2, FBXW9, CUL7, INSC, ADORA2A, MYBBP1A, SPATS2, FLOT1, TRIP10, ALKBH6, SEC13, GAREM1, PNPLA7, LTB4R, GGT1, ZSWIM1, ELMO1, ADAMTS15, CSNK1E, TARBP1, PTK2, FGR, SLC31A2,
GINM1, KDM4A, C8orf76, NOS3, DPH3, DLGAP2, MEGF8, ZSCAN22, FAM107A, EIF2S1, CXCR2, CSF3R, TMEM62, MTREX, MYO16, SUMO2, TMEM161B, RNF25, ARSG, FARSB, CSF3, PROCR, TCTN3, GIT2, SUSD6,
DESI2, NF1, TIMP1, TTLL8, FAM135A, GATA6, SEC61G, TTC1, NLK, LRRC49, ADAP1, RRS1, MMP9, BRCA1, DTX3, FKBP5, SEBOX, TEAD3, GIPC1, OCSTAMP, NFIA, BLZF1, SDK2, RPAP3, RANBP1,
SLC25A30, CCDC184, RETREG1, PPHLN1, PXK, MGAT5, MYO7B, CD33, ARL2, CPVL, FAM163A, IL12RB1, TAF10, FLAD1, GPR35, PROS1, MED15, SNX7, CEACAM20, RPF2, CRYZL1, SLC26A8, FBXO4, PAK4, BARX2,
EHD2, FKBP14, DONSON, LRP10, PDE6A, NME7, BBS12, CRYBB3, PRTN3, TMEM82, ORAI2, ITIH4, CD24, MMP25, CCDC134, GALNT7, SGK1, BYSL, ZMPSTE24, CARD9, PTPN7, LRRC75A, CDK2AP1, CSNK1A1, FRY,
HAMP, SRGN, ITGB2, INTS7, MAP3K10, MAPRE3, SNAPC4, RABL3, TRMU, EYA3, FOXP4, KLF9, ASB8, ACE, LYSMD3, POLR3D, MAN2A1, INTS2, ATP8B1, PRPF40A, MAML3, FABP4, EIF4G3, MARCO, ELANE,
CD2BP2, MAEA, PHKG2, ARF4, TMEM9B, ST7, MED19, MBD6, NAP1L1, RPS8, ZNF189, PLIN2, CTSL, SCARA5, MAPK8IP3, PSMD8, CERK, EDA2R, TACC2, PLAC8, LITAF, HP, MRPL17, DPH5, TOR3A,
PBXIP1, EXOSC9, FABP12, PRMT7, INTS12, CD9, COPE, SYNPO, HRCT1, XAF1, APPL1, MAP7D1, CD47, MMP14, SLC75A1, SSBP4, SLAMF9, LTF, KCTD19, LAMA5, FGG, SP8, VAMP1, LIG4, NFKBIB,
EEIG2, ZNF292, ADORA2B, VIM, NLRP12, AAAS, POLE4, CDR2L, CYRIB, IBTK, MMADHC, SPATA24, TUBB, SOD2, SACK1C, CAMK2D, DHX35, CENPT, GDE1, SPECC1, ENC1, RASL10B, CCT6A, HCRTR1, SEMA4C,
TPD52, DDX39A, QSOX2, MED24, NAA20, SKIL, CSTB, SLC37A1, ITGB3, LIN52, HOXA4, PDGFRA, TPCN2, CHI3L1, SEC61A1, CEBPD, BAD, CAPG, UNC119, PFKFB4, PDE12, RAB37, TLR6, DNAH17, ADAM8,
SNRPF, SMIM3, CD63, PYM1, STT3B, MLXIP, COQ8B, XRRA1, NMT1, SNRPD1, PDK4, MAP3K14, CCDC97, LRRFIP1, TNIP1, ERO1A, ADH7, FXYD5, RAVER1, UFSP1, DDX21, FAAP20, TMEM119, RCOR1, NFKBIZ,
CD302, FOXRED1, SPMIP2, CD38, BRIX1, TIMP4, LSG1, ELF3, TUG1, PRMT2IP, MFF, MTHFR, SCAMP1, CDA, RAB30, TMEM176B, SSR2, SPON1, DSTN, PRKX, BCO1, IGDCC4, FOLH1, SFI1, NUP153,
HPX, C11orf24, HYOU1, PLEKHA1, THBD, TMPRSS2, CALR, RTN4RL2, PIGP, PRMT5, CDC25A, GCA, GNL2, SLC25A12, TCF7L2, SENP3, GSDMD, RASGRP4, COXFA4L3, LRRC59, MCEMP1, DCAF15, PHGDH, EPN2, FKBP11,
TMEM120A, ISYNA1, MSRB3, BST1, PPP1R14B, COL22A1, PLIN5, CD52, HESX1, DNAJC18, UPP1, ECI2, SLC36A2, FUBP1, PSTPIP1, GPSM3, RAB4B, TANK, NOL10, IPPK, TINAGL1, HNRNPA1, H2AC19, DPEP2, ADAM15,
AHI1, ATG16L2, CCDC149, CD300LF, PCGF2, ORM1, CTPS1, RGS14, NUS1, ASB17, MRPL52, GABRE, TNFRSF12A, CXCL14, PLEKHA3, POLR1E, NAA25, GPKOW, NCF4, TAF9, DNAJB11, NOP2, LEPROTL1, SRSF2, SLC17A9,
AGTRAP, GOLT1B, MS4A8, CSF2RB, DNHD1, UBE2M, KCNAB2, RNF19A, HEG1, SLC35B1, CHD7, RUBCNL, SERPINA10, CREB3L1, CRISPLD2, NUBP1, NKX3-1, C8B, GORAB, TSC22D2, TMC7, TPM1, TSKU, BCL10, VEGFC,
MAP4K4, EIF2S2, GRINA, RPS20, QRSL1, ZCCHC10, NSRP1, PPP1R18, UCP2, CAD, SLC6A8, ITGA7, SETD1A, STXBP3, IL10, MAPK13, PLEKHM3, TLR2, CCDC120, PPP3CC, NUDT5, CD28, PGM1, RCN2, B4GALT1,
HAVCR2, R3HCC1L, PFKFB2, SECISBP2, SPRED3, CCDC86, PIWIL2, MAPRE1, PIM1, ZNRF1, ACOD1, GADD45G, ARHGEF5, UBA2, CLDND1, MAP3K6, ARHGAP27, ICAM1, ZNF750, CD244, TIGAR, WTAP, SH3PXD2B, RRP12, SF3B4,
RHNO1, TSPAN4, TNIP3, SPPL2A, ABCC5, SPATA2, EME2, RHBDF2, H6PD, SESTD1, MIER2, PUS7L, MAST2, CORO1A, GALNT2, KLHDC10, FBLIM1, ANKRD2, PORCN, GRK2, DOCK10, EIF6, SPSB3, TCEA2, SLPI,
EDC4, DHX8, ZC3H12A, RNASE12, DOK3, DDX1, PLEKHG4, SPINDOC, ZNF655, HOMER3, RGS19, RNF113A, TNFSF13B, GAS2L1, ABCE1, DPEP3, TMEM176A, CPSF2, DEMA1, ITIH3, VHL, DENND5A, POU6F1, CLDN14, TIMM10B,
KCTD5, CRISPLD1, NRG4, FAS, CRNKL1, TINF2, TENM1, GJC3, FKBP1A, UBE2V2, ZNF668, EIF4A1, MYOM3, NOP58, DPY19L1, SGCB, ASTE1, LEPR, PGM3, SLA, FGB, CLIP3, RPL7L1, TRAF7, SRPK1,
AFDN, PLD1, VMP1, SPX, RAC2, EGFR, TCF12, CAPZA1, TSG101, SUCO, SYNJ1, TMED5, MRI1, XBP1, PIK3R5, ATP1A3, RPN1, VWA3A, MEX3D, SNX20, SDF2L1, ZNF25, FTSJ3, U2AF1, TNFRSF11A,
HEATR1, GFRA1, TWF1, RSPH1, FNDC3B, NEK6, MRTFA, TSPO, FRS2, LGALS3BP, AP1S2, NHSL1, TMEM125, EEF1E1, PHF23, OSMR, PLPPR1, RBM3, CAPZA2, DDA1, EXOSC4, SEC61A2, PLPP5, TMED9, IQCK,
CNTNAP5, RNF38, ZNF207, RICTOR, IP6K3

Decreased expression (74):
- UGP2 (UDP-glucose pyrophosphorylase 2)
- GAMT (guanidinoacetate N-methyltransferase)
- ENPP5 (ectonucleotide pyrophosphatase/phosphodiesterase family member 5)
- CD82 (CD82 molecule)
- HCN4 (hyperpolarization activated cyclic nucleotide gated potassium channel 4)
- MIPEP (mitochondrial intermediate peptidase)
- PTOV1 (PTOV1 extended AT-hook containing adaptor protein)
- OTC (ornithine transcarbamylase)
- ALDH2 (aldehyde dehydrogenase 2 family member)
- CYB5R3 (cytochrome b5 reductase 3)
- NUDT9 (nudix hydrolase 9)
- PTPRF (protein tyrosine phosphatase receptor type F)
- SFT2D2 (SFT2 domain containing 2)
- NQO1 (NAD(P)H quinone dehydrogenase 1)
- KCNC4 (potassium voltage-gated channel subfamily C member 4)
- GHRL (ghrelin and obestatin prepropeptide)
- STAT5B (signal transducer and activator of transcription 5B)
- GPLD1 (glycosylphosphatidylinositol specific phospholipase D1)
- CD300LG (CD300 molecule like family member g)
- MROH7 (maestro heat like repeat family member 7)
- MAN2B1 (mannosidase alpha class 2B member 1)
- NUCB1 (nucleobindin 1)
- FAM219B (family with sequence similarity 219 member B)
- SC5D (sterol-C5-desaturase)
- LTBP4 (latent transforming growth factor beta binding protein 4)
- CRYGS (crystallin gamma S)
- COLEC10 (collectin subfamily member 10)
- NTN1 (netrin 1)
- PCYOX1 (prenylcysteine oxidase 1)
- ATG3 (autophagy related 3)
- KDSR (3-ketodihydrosphingosine reductase)
- SLC16A2 (solute carrier family 16 member 2)
- KIAA0319 (KIAA0319)
- TBC1D17 (TBC1 domain family member 17)
- CDS2 (CDP-diacylglycerol synthase 2)
- MARCHF8 (membrane associated ring-CH-type finger 8)
- SLC17A4 (solute carrier family 17 member 4)
- ZNF704 (zinc finger protein 704)
- MACROD1 (mono-ADP ribosylhydrolase 1)
- TBC1D9B (TBC1 domain family member 9B)
- DGAT2 (diacylglycerol O-acyltransferase 2)
- VAPB (VAMP associated protein B and C)
- KIF1B (kinesin family member 1B)
- ANGPTL6 (angiopoietin like 6)
- ERLIN2 (ER lipid raft associated 2)
- DYNLL2 (dynein light chain LC8-type 2)
- RNF167 (ring finger protein 167)
- DHRS7 (dehydrogenase/reductase 7)
- HIGD2A (HIG1 hypoxia inducible domain family member 2A)
- PM20D2 (peptidase M20 domain containing 2)
- SLC6A6 (solute carrier family 6 member 6)
- CMTM6 (CKLF like MARVEL transmembrane domain containing 6)
- COASY (Coenzyme A synthase)
- GSTO1 (glutathione S-transferase omega 1)
- RELN (reelin)
- ECM1 (extracellular matrix protein 1)
- PCSK6 (proprotein convertase subtilisin/kexin type 6)
- NFIX (nuclear factor I X)
- CWF19L1 (CWF19 like cell cycle control factor 1)
- DAPK2 (death associated protein kinase 2)
- SLC22A23 (solute carrier family 22 member 23)
- TCEA3 (transcription elongation factor A3)
- WNT7B (Wnt family member 7B)
- CADM3 (cell adhesion molecule 3)
- CCND1 (cyclin D1)
- CA8 (carbonic anhydrase 8 (inactive))
- RAB5B (RAB5B, member RAS oncogene family)
- TSC1 (TSC complex subunit 1)
- SVIL (supervillin)
- TPRKB (TP53RK binding protein)
- DGCR2 (DiGeorge syndrome critical region gene 2)
- TSPAN15 (tetraspanin 15)
- GINS4 (GINS complex subunit 4)
- PGRMC1 (progesterone receptor membrane component 1)

Set: GSE220520_6_v_0_ethanol_mouse
wild type etoh replicate liver strain c57bl/6 sex male vs fat1+/ etoh lps + rvd1 replicate liver strain c57bl/6 sex male (RummaGEO, )
Study: GSE220520
Link: https://rummageo.com/term-search?q=GSE220520
